# RGS19

Organism: Homo sapiens
Source: Harmonizome dataset CM4AI KOLF21J CRISPRi Gene Perturbation Atlas
Set type: gene perturbation
Association: gene-gene perturbation associations by differential expression of gene A following perturbation of gene B
Measurement: gene expression by RNA-seq

regulator of G-protein signaling 19. G proteins mediate a number of cellular processes. The protein encoded by this gene belongs to the RGS (regulators of G-protein signaling) family and specifically interacts with G protein, GAI3. This protein is a guanosine triphosphatase-activating protein that functions to down-regulate Galpha i/Galpha q-linked signaling. Alternatively spliced transcript variants encoding the same protein isoform have been found for this gene. [provided by RefSeq, Jul 2008] (NCBI Entrez Gene Database, 10287)

Increased expression (197):
HLX, LRRC74A, NPAS4, SLC7A9, NOTUM, P2RX3, ULBP3, GFRA3, PRELP, APOB, WDR87, SCEL, KASH5, MAJIN, TMEM132C, OR52N4, SPTSSB, PGM5, NANOS2, LRRN4CL, CD19, PCDHB8, DSPP, PDIA2, TEX13B,
CD22, TSSK1B, IYD, PCDHA3, TNFRSF9, PTX4, ETV7, HES3, TMEM191B, APOA2, CPLX1, TAS2R13, SLC37A2, NPIPA3, LONRF3, ACVRL1, KHDC3L, BOLA2, LYZL6, HCRTR2, GRIA2, RSPO1, C6orf58, DNAJC5B, ALDH7A1,
LILRA4, SOAT2, FAM90A20, CSAG3, GATA1, RAB35, GC, ADRB1, TRIM31, TAF9B, ACER1, OTOS, ARX, CCN6, RTL9, TRARG1, MYMK, MDFIC2, VCX3B, C2CD3, GJD2, NRN1, MEP1A, DDC, RHOXF2,
CFAP99, TUBA3D, PTGDR2, TNFRSF17, CLEC3A, SLPI, CATSPER3, OR11A1, GZMM, SH3TC1, LYLDT1, RASAL3, SLC12A3, NOTCH2NLB, NPC1L1, CRYBB3, MAGEB17, PRSS55, PRSS54, DMTN, TEX12, TBX1, PTPN20, PTHLH, CMPK2,
FITM1, DMRT1, KCNC2, PDZRN4, CTAGE4, BCO1, HBE1, KCNN4, VWA7, COMP, CYP26B1, SLC22A24, MYF6, KIAA1210, PRDM9, GPR62, VTCN1, DDI1, OTP, CIB4, WNT10B, SLC17A1, IL37, GOLGA8N, OR4M2,
LRRC24, CHRDL2, CFI, REG1A, FGF10, HIGD2B, AQP10, NCR3, CCNI2, GRAP2, NYX, DEFB134, RBBP8NL, CAPSL, IFT46, PAPSS1, AZIN2, CIMAP2, MPZL2, HIPK4, MAPKAPK3, SEMG1, NFU1, NBR1, CBLB,
SPRY4, KIF6, OTUD7A, TADA2B, GTPBP3, CEBPG, AMFR, RLN1, BSND, YWHAQ, TCAF1, ALPK1, LUZP2, RPUSD1, PROKR1, PIK3R4, BMPR1A, EFCAB13, EFCAB3, EBF2, OR52A5, RGPD1, DYNC2I2, FJX1, TTF1,
LDLRAD4, RIF1, AKAP3, CCDC78, ATPSCKMT, FXYD3, GABRG3, ZFC3H1, TK2, PXDN, WASF1, TRIP12, PNMT, DEPDC7, PFN2, GMPR, VSTM5, POLR3H, GNA14, NR1D2, RIPK4, VPS33B

Decreased expression (86):
INSYN1, CACNA1I, CLPSL1, SERPINI2, CALR3, UPK1B, ACTR3C, LST1, AMER2, GABRD, AMDHD1, FGF8, SPATA31G1, TTLL2, C1orf146, TEKTIP1, CCDC187, TFF3, IFIT1B, FRK, CKM, RSPH6A, FAM9B, LMNB1, UBQLNL,
TREH, KLK11, TAGLN3, HOGA1, FIBP, EGFL6, INSL6, BLOC1S1, SLC4A10, SYNJ2, CCER2, EFNA1, PCDHB5, KIF18B, ANAPC15, FAM20C, POMGNT1, PES1, NSMCE2, AZI2, TRAPPC12, RAB5B, CERS4, SPAAR, TAS2R31,
ESF1, SPPL2B, MKRN1, EXOSC7, HRC, MYO10, TM7SF3, SHISA4, RAB39A, ZNF112, TCEAL2, DNAAF11, LDOC1, ANKH, ABRACL, CENPV, HNRNPR, TMEM196, CCDC51, SNX3, KLHL34, LPAR1, CREB3L2, CREBBP, GRWD1,
FBXO43, TUBA4B, PPP1R8, C2orf72, RAP1A, MAN2B1, LIPT1, SNURF, DORIP1, SCG3, TMEM38A
